Gene set: Perturb_12529_KD_STAT3_SRP081918
Species: Homo sapiens
Database: Harmonizome dataset PerturbAtlas Signatures of Differentially Expressed Genes for Gene Perturbations
Description: KD perturbation targeting STAT3 in MDA-MB-468 cell line (Study accession: SRP081918) (PerturbAtlas)
Set type: gene perturbation
Association: gene-gene perturbation associations by differential expression of gene A following perturbation of gene B
Measurement: gene expression by RNA-seq

Increased expression (100):
- ITGA2 (integrin subunit alpha 2)
- PXDC1 (PX domain containing 1)
- NCEH1 (neutral cholesterol ester hydrolase 1)
- C1orf116 (chromosome 1 open reading frame 116)
- RRM2 (ribonucleotide reductase regulatory subunit M2)
- CLIC5 (CLIC family member 5)
- MYH15 (myosin heavy chain 15)
- GJA5 (gap junction protein alpha 5)
- OLR1 (oxidized low density lipoprotein receptor 1)
- IGFBP5 (insulin like growth factor binding protein 5)
- CST6 (cystatin E/M)
- ANKRD13A (ankyrin repeat domain 13A)
- HBEGF (heparin binding EGF like growth factor)
- CCN2 (cellular communication network factor 2)
- OXSR1 (oxidative stress responsive kinase 1)
- KRTAP2-4 (keratin associated protein 2-4)
- GM2A (ganglioside GM2 activator)
- SCEL (sciellin)
- CCNA2 (cyclin A2)
- PSG6 (pregnancy specific beta-1-glycoprotein 6)
- RAPGEF3 (Rap guanine nucleotide exchange factor 3)
- NLRP10 (NLR family pyrin domain containing 10)
- SERPINB7 (serpin family B member 7)
- TIPARP (TCDD inducible poly(ADP-ribose) polymerase)
- CALB2 (calbindin 2)
- GABARAPL1 (GABA type A receptor associated protein like 1)
- TMEM40 (transmembrane protein 40)
- ABHD4 (abhydrolase domain containing 4, N-acyl phospholipase B)
- PHLDA1 (pleckstrin homology like domain family A member 1)
- NR2F1 (nuclear receptor subfamily 2 group F member 1)
- TMBIM1 (transmembrane BAX inhibitor motif containing 1)
- NUAK1 (NUAK family kinase 1)
- GADD45A (growth arrest and DNA damage inducible alpha)
- RGS2 (regulator of G protein signaling 2)
- PLCXD2 (phosphatidylinositol specific phospholipase C X domain containing 2)
- TCHH (trichohyalin)
- USP2 (ubiquitin specific peptidase 2)
- PSG1 (pregnancy specific beta-1-glycoprotein 1)
- ZBED2 (zinc finger BED-type containing 2)
- CAB39 (calcium binding protein 39)
- ADM (adrenomedullin)
- RBMS2 (RNA binding motif single stranded interacting protein 2)
- TMPRSS11E (transmembrane serine protease 11E)
- USP53 (ubiquitin specific peptidase 53)
- TIMP2 (TIMP metallopeptidase inhibitor 2)
- CDC42EP3 (CDC42 effector protein 3)
- NUAK2 (NUAK family kinase 2)
- SMIM13 (small integral membrane protein 13)
- BCL2L1 (BCL2 like 1)
- MT2A (metallothionein 2A)
- PDLIM1 (PDZ and LIM domain 1)
- KLF6 (KLF transcription factor 6)
- ELL2 (elongation factor for RNA polymerase II 2)
- MYPN (myopalladin)
- MITF (melanocyte inducing transcription factor)
- TUBA4A (tubulin alpha 4a)
- RASA1 (RAS p21 protein activator 1)
- PSG4 (pregnancy specific beta-1-glycoprotein 4)
- BCL10 (BCL10 immune signaling adaptor)
- STMN1 (stathmin 1)
- CX3CR1 (C-X3-C motif chemokine receptor 1)
- CAV1 (caveolin 1)
- KCNH8 (potassium voltage-gated channel subfamily H member 8)
- SYNE1 (spectrin repeat containing nuclear envelope protein 1)
- SASH1 (SAM and SH3 domain containing 1)
- SMPD3 (sphingomyelin phosphodiesterase 3)
- COTL1 (coactosin like F-actin binding protein 1)
- XIRP1 (xin actin binding repeat containing 1)
- KRT34 (keratin 34)
- OXTR (oxytocin receptor)
- SYT14 (synaptotagmin 14)
- PPP1R18 (protein phosphatase 1 regulatory subunit 18)
- ELOVL6 (ELOVL fatty acid elongase 6)
- NUPR1 (nuclear protein 1, transcriptional regulator)
- DDX60L (DExD/H-box 60 like)
- GASK1B (golgi associated kinase 1B)
- CABLES1 (Cdk5 and Abl enzyme substrate 1)
- AMMECR1 (AMMECR nuclear protein 1)
- CALM2 (calmodulin 2)
- OSGIN1 (oxidative stress induced growth inhibitor 1)
- TUFT1 (tuftelin 1)
- LMCD1 (LIM and cysteine rich domains 1)
- SERPINE1 (serpin family E member 1)
- ARID3A (AT-rich interaction domain 3A)
- CSRP1 (cysteine and glycine rich protein 1)
- SRPX2 (sushi repeat containing protein X-linked 2)
- SUV39H1 (SUV39H1 histone lysine methyltransferase)
- TCF19 (transcription factor 19)
- ATP6V0D2 (ATPase H+ transporting V0 subunit d2)
- GPX1 (glutathione peroxidase 1)
- PSG2 (pregnancy specific beta-1-glycoprotein 2)
- PIM1 (Pim-1 proto-oncogene, serine/threonine kinase)
- SLC36A1 (solute carrier family 36 member 1)
- RAB3B (RAB3B, member RAS oncogene family)
- WEE1 (WEE1 G2 checkpoint kinase)
- PSKH1 (protein serine kinase H1)
- C1QTNF6 (C1q and TNF related 6)
- CCDC80 (coiled-coil domain containing 80)
- SDCBP2 (syndecan binding protein 2)
- B4GALT4 (beta-1,4-galactosyltransferase 4)

Decreased expression (100):
- S100A7A (S100 calcium binding protein A7A)
- CSE1L (chromosome segregation 1 like)
- PDLIM5 (PDZ and LIM domain 5)
- IL22RA2 (interleukin 22 receptor subunit alpha 2)
- NPM3 (nucleophosmin/nucleoplasmin 3)
- PPP2R1B (protein phosphatase 2 scaffold subunit Abeta)
- STAT3 (signal transducer and activator of transcription 3)
- CD46 (CD46 molecule)
- CDK6 (cyclin dependent kinase 6)
- CBFB (core-binding factor subunit beta)
- CYP1B1 (cytochrome P450 family 1 subfamily B member 1)
- ARHGEF6 (Rac/Cdc42 guanine nucleotide exchange factor 6)
- LPGAT1 (lysophosphatidylglycerol acyltransferase 1)
- TTC3 (tetratricopeptide repeat domain 3)
- S100A9 (S100 calcium binding protein A9)
- SLC35E1 (solute carrier family 35 member E1)
- KCTD9 (potassium channel tetramerization domain containing 9)
- PPP1R2 (protein phosphatase 1 regulatory inhibitor subunit 2)
- S100A8 (S100 calcium binding protein A8)
- S100A7 (S100 calcium binding protein A7)
- HMGN1 (high mobility group nucleosome binding domain 1)
- GRK3 (G protein-coupled receptor kinase 3)
- STT3B (STT3 oligosaccharyltransferase complex catalytic subunit B)
- ALDH3B2 (aldehyde dehydrogenase 3 family member B2)
- COPS3 (COP9 signalosome subunit 3)
- ARHGEF37 (Rho guanine nucleotide exchange factor 37)
- KIFAP3 (kinesin associated protein 3)
- STAC2 (SH3 and cysteine rich domain 2)
- SFT2D2 (SFT2 domain containing 2)
- F11R (F11 receptor)
- NOTCH3 (notch receptor 3)
- SELENOF (selenoprotein F)
- TWSG1 (twisted gastrulation BMP signaling modulator 1)
- PROM1 (prominin 1)
- A2M (alpha-2-macroglobulin)
- MAN1A1 (mannosidase alpha class 1A member 1)
- CNOT6 (CCR4-NOT transcription complex subunit 6)
- KLHL5 (kelch like family member 5)
- TPGS2 (tubulin polyglutamylase complex subunit 2)
- ELAPOR1 (endosome-lysosome associated apoptosis and autophagy regulator 1)
- SSR1 (signal sequence receptor subunit 1)
- HIF1AN (hypoxia inducible factor 1 subunit alpha inhibitor)
- CP (ceruloplasmin)
- ABI2 (abl interactor 2)
- CDC42SE2 (CDC42 small effector 2)
- CAMK1D (calcium/calmodulin dependent protein kinase ID)
- CREB3L2 (cAMP responsive element binding protein 3 like 2)
- SLC28A3 (solute carrier family 28 member 3)
- ATP13A5 (ATPase 13A5)
- VMA21 (vacuolar ATPase assembly factor VMA21)
- FAM91A1 (family with sequence similarity 91 member A1)
- STRA6 (signaling receptor and transporter of retinol STRA6)
- LIMS1 (LIM zinc finger domain containing 1)
- C3 (complement C3)
- CDH3 (cadherin 3)
- CDV3 (CDV3 homolog)
- PLXDC2 (plexin domain containing 2)
- PLCG2 (phospholipase C gamma 2)
- ARFGEF2 (ARF guanine nucleotide exchange factor 2)
- WDFY1 (WD repeat and FYVE domain containing 1)
- TTC39B (tetratricopeptide repeat domain 39B)
- PRLR (prolactin receptor)
- SLURP1 (secreted LY6/PLAUR domain containing 1)
- PLAGL2 (PLAG1 like zinc finger 2)
- APCDD1 (APC down-regulated 1)
- ATXN1L (ataxin 1 like)
- EIF5A2 (eukaryotic translation initiation factor 5A2)
- ROBO1 (roundabout guidance receptor 1)
- PGLYRP4 (peptidoglycan recognition protein 4)
- CASTOR2 (cytosolic arginine sensor for mTORC1 subunit 2)
- CLDN8 (claudin 8)
- ST8SIA1 (ST8 alpha-N-acetyl-neuraminide alpha-2,8-sialyltransferase 1)
- KPNA5 (karyopherin subunit alpha 5)
- BCL11B (BCL11 transcription factor B)
- UNC45A (unc-45 myosin chaperone A)
- MGAT4A (alpha-1,3-mannosyl-glycoprotein 4-beta-N-acetylglucosaminyltransferase A)
- GPD1L (glycerol-3-phosphate dehydrogenase 1 like)
- NXPE3 (neurexophilin and PC-esterase domain family member 3)
- TCP11L1 (t-complex 11 like 1)
- APEX1 (apurinic/apyrimidinic endodeoxyribonuclease 1)
- CPD (carboxypeptidase D)
- CADPS2 (calcium dependent secretion activator 2)
- MAGED2 (MAGE family member D2)
- MMP7 (matrix metallopeptidase 7)
- CASP14 (caspase 14)
- TP53 (tumor protein p53)
- AP4E1 (adaptor related protein complex 4 subunit epsilon 1)
- SLFN11 (schlafen family member 11)
- PLXND1 (plexin D1)
- TMEM184C (transmembrane protein 184C)
- CSF3R (colony stimulating factor 3 receptor)
- B4GALT5 (beta-1,4-galactosyltransferase 5)
- AXIN2 (axin 2)
- IL1R1 (interleukin 1 receptor type 1)
- SMIM14 (small integral membrane protein 14)
- ANXA8L1 (annexin A8 like 1)
- TGFB2 (transforming growth factor beta 2)
- LYPD6 (LY6/PLAUR domain containing 6)
- CBX5 (chromobox 5)
- HR (HR lysine demethylase and nuclear receptor corepressor)
